# Liver RNA M10 Module (Purple) PMID26900923

Organism: Homo sapiens
Source: Enrichr library HDSigDB Human 2021
Set type: gene signatures collected for Huntington's disease research
Resource: https://www.hdinhd.org/

Genes (239):
ABCG4, ACSL6, ADCY1, ADGRB1, ADGRB2, AKAP6, AMPH, ANKS1B, AP3B2, APLP1, APOD, ARNT2, ARPP21, ASPNAT, ASTN1, ATCAY, ATP1A2, ATP1A3, B3GAT1, BAALC, BCAN, BCAS1, BEGAIN, BEX1, BEX2,
BRSK2, BSN, CACNA2D3, CACNG7, CADM2, CADPS, CAMK2A, CAMKV, CAP2, CD109, CDK5R2, CELF3, CELF4, CELF5, CELSR3, CEND1, CHD5, CHGA, CHGB, CHN1, CLDN11, CNKSR2, CNR1, CNTN1, CPE,
CPLX1, CPLX2, CRMP1, CSPG5, CTNNA2, DCLK1, DDN, DGKB, DIRAS2, DLG2, DNM1, DPP10, DPP6, EDIL3, EEF1A2, ELAVL3, ELMOD1, ENO2, FAIM2, FAM131B, FAM163B, FBXL16, FEZ1, FUT9, GABRA1,
GABRB2, GABRG2, GAD1, GAD2, GALNT9, GAP43, GLRB, GNAO1, GOLGA7B, GPM6B, GPR158, GPR37L1, GPR88, GRIA1, GRIA2, GRIK3, GRIN1, GRM5, HPCA, HPCAL4, ICAM5, INSYN1, JPH3, JPH4, KCNA1,
KCNA6, KCNC1, KCNC2, KCNC4, KCNQ2, KCNT1, KIAA1549L, KIF1A, KIF5A, KIF5C, LHFPL4, LONRF2, LRP8, LRRTM2, LUZP2, MAG, MAPK10, MAPK8IP2, MBP, MEG3, MIAT, MIR124-1HG, MLC1, MOBP, MPPED1,
MYO5A, MYT1L, NALCN, NAT8, NAT8B, NCAN, NDRG4, NEFL, NEFM, NEGR1, NELL2, NPTX1, NRCAM, NRGN, NRSN1, NRXN3, NSG2, OGDHL, OPCML, OSR1, PACSIN1, PCDH10, PCDH9, PCP4, PCSK2,
PENK, PHACTR3, PHYHIP, PHYHIPL, PLPPR4, PNMA8B, PPFIA3, PPM1E, PPP1R1A, PPP2R2C, PRKAR1B, PTN, PTPN5, PTPRN, PTPRN2, PTPRZ1, RAB15, RAB3C, RASGEF1A, RASGRF1, RBFOX1, RGS4, RGS7, RGS8, RIMBP2,
RIMS1, RNF112, RPH3A, RYR2, S100B, SCG2, SCG3, SCG5, SCN1A, SCN2A, SCN2B, SCN4B, SCRN1, SEPTIN3, SEZ6, SEZ6L, SGIP1, SH3GL2, SHANK1, SHISA7, SLC17A7, SLC1A3, SLC24A2, SLC6A1, SLC6A11,
SLC6A17, SLC7A11, SLC8A2, SNAP25, SNAP91, SNCB, SNPH, SPHKAP, SPOCK1, SRCIN1, STMN2, STMN3, STMN4, STUM, SULT4A1, SV2A, SV2B, SVOP, SYN2, SYP, SYT13, TMEM130, TMEM179, TMEM59L, TMOD2,
TRANK1, TRIM9, TUB, TUBB3, TUBB4A, TYRO3, UCHL1, UNC13A, UNC80, VSNL1, VXN, ZCCHC12, ZCCHC18, ZNF365

Study: PMID:26900923
